VU-0418939-2
Homo sapiens, Enrichr library LINCS L1000 Chem Pert Consensus Sigs

Set type: genes differentially expressed after treatment with a drug or compound
Resource: https://maayanlab.cloud/sigcom-lincs/#/Download

Up-regulated or higher (247):
KRT23, FSTL1, DNAJB2, SEL1L3, SHMT2, ADAM12, BNIP3L, BTG1, LOXL2, P4HA2, LGALS8, PLOD2, GSTM3, MMD, HERPUD1, CCL20, UPP1, PPP1R3C, FAM13A, LOX, VGLL4, TSC22D3, TBC1D9, PFKP, XPNPEP1,
TGFA, PLAAT3, RALGDS, ACKR3, IFRD1, RNMT, PGAM1, NUPR1, PHLDA2, EGLN3, BEND5, NARF, SLCO4A1, PFKL, EDEM1, MMP12, TNFRSF10B, PDLIM4, ATF3, FLNB, WSB1, MTHFD2, S100P, TRIM22, DUSP1,
NRN1, CEACAM7, DENND5A, SLC6A8, HILPDA, PAM, ASNS, P4HA1, RPS4Y1, PSAT1, PKM, ANKZF1, COXFA4L2, MAFF, TFF3, PPFIA4, APOD, TUFT1, SERINC1, ALDOC, AKAP12, CCNG2, PPP1R13L, MAP1LC3B, LIF,
CREB5, PFKFB3, EPHA2, CHIC2, ARHGEF2, TMEM45A, SCGB2A2, COMP, SLC2A1, CRYAB, ERO1A, RGS1, CBS, ANGPTL4, DUSP14, IGFBP3, BTG2, WDR45B, MT3, JMJD6, KDM5B, MUC5B, INSIG2, FAM162A, SLC25A36,
TNFAIP6, PLOD1, HK2, VEGFA, EIF2AK3, DDB2, DSP, ATP9A, TNFRSF12A, EGFR, IRS2, CDKN1A, EGLN1, F3, GRB10, MET, IGFBP5, SPOCK1, FEZ1, SPAG4, DDIT3, GADD45B, OSBPL10, EIF1AY, KDM3A,
RIOK3, PMEPA1, LARP6, SDC4, NDRG1, AK4, INHBA, SLC7A11, CTH, EIF1, ENO1, PDK1, NEDD9, GLRX, DUSP5, GPI, PGK1, TESC, TFF1, CDK19, FOSL2, BHLHE40, CHAC1, CLDN4, EFNA1,
PLK2, FOSB, GOLM1, ZMYM2, GDF15, UFM1, BNIP3, TNFSF4, FHL2, CXCL8, ANG, MARCKSL1, RAB20, DUOX2, GPRC5A, SAMD4A, OXSR1, PMAIP1, ENC1, KRT18, ISG20, RLF, SIK1, PDGFA, FOS,
JUND, DUSP3, AREG, TM4SF1, SLC38A1, DDIT4, ADM, EGR1, GBE1, HBEGF, JUN, ARG2, PTGS2, COL11A1, BIRC3, GCNT3, JUNB, SLC7A1, GOLGA8A, STK17A, PXDC1, CRIP1, VLDLR, ATF4, SOX9,
SLC7A5, MKNK2, FOXO3, SLC2A3, VKORC1, PNMA2, NFIL3, GADD45A, ALDOA, STC2, SCGB1D2, TGIF1, PGM1, AGR2, IL32, EIF4EBP1, TNIP1, CD55, BCL2L1, YEATS2, ABLIM1, STC1, LIMCH1, CA9, SLC39A14,
CHSY1, PHGDH, TRIB3, TMPRSS3, RASSF2, ENO2, RNASET2, DPYSL4, DEPP1, INHBB, BHLHE41, ZMAT3, CKB, TF, IGFBP2, SLC16A1, SERTAD2, CEBPG, SORBS2, MXI1, NUP58, SEC61G

Down-regulated or lower (246):
ABCA3, ABHD10, ACAT1, ACOT7, ACP6, ADGRA3, ADH1B, AIFM1, AKR1C1, AKR1C2, AKR1C3, ALDH1A1, AMDHD2, ANPEP, AQP3, ARMCX1, ASCL1, ASPM, ASRGL1, ATG3, AURKA, BAG2, BCHE, BIRC5, BLMH,
BUB1, C1QBP, C7, CACNA2D2, CAD, CADPS2, CBR1, CCNA2, CCNB1, CCNB2, CCND3, CCNF, CD14, CDC20, CDC25B, CDC7, CDCA3, CDCA8, CDKN2C, CDKN3, CENPA, CENPE, CENPF, CEP55, CHGB,
CHODL, CIT, CKAP2, CKS2, CLCA2, CLEC11A, COG7, CPB1, CPT1A, CYC1, CYP1B1, CYP27A1, CYP4B1, DARS2, DBF4, DDX39A, DEFB1, DEPDC1, DIMT1, DLD, DLGAP5, DLK1, DNAAF2, DNAJA1, DNAJB1,
DPAGT1, ECHDC1, ENG, EPHB2, EPHX2, FABP5, FAH, FASTKD5, FBLN1, FERMT1, FH, FKBP5, FOXM1, FUS, FZD2, G3BP1, GEMIN6, GOT2, GPC3, GPSM2, GRWD1, HERC5, HGH1, HIBCH, HJURP,
HMGB3, HMGN5, HMMR, HNRNPAB, HOPX, HPGD, HSPA1A, HSPA8, HSPB1, HSPD1, ID1, ID3, IFI30, IFIT1, ISCU, ISOC2, KCNS3, KCTD12, KIF11, KIF14, KIF18B, KIF20A, KIF23, KIF4A, KPNA2,
LAMP3, LAPTM4B, LBR, LDB2, LPCAT1, LRIG1, LTF, MAB21L2, MAF, MAFB, MAN1C1, MATN2, MCM10, MCOLN1, MDFIC, ME2, MECOM, MEIS1, METRN, MFAP4, MGP, MIS18A, MKI67, MKKS, MNS1,
MPP1, MRPL12, MRPL3, MRPS28, MYCL, NAA15, NCAPH, NDUFAF3, NDUFS6, NEFH, NEK2, NEO1, NIPSNAP1, NPY1R, NTS, OIP5, OXA1L, PBK, PBX1, PGAP1, PIMREG, PIR, PLK1, PNKP, PODXL,
POLE2, POLR2K, POLR3B, POP5, PRC1, PRMT1, PRPF31, PSMD6, PSRC1, PTGER2, PTTG1, PUF60, PVALB, QPRT, RAB13, RACGAP1, RAD9A, RRS1, RUVBL1, RUVBL2, S100A8, S100A9, SAXO6, SCGB1A1, SCML1,
SDF2L1, SERPINB3, SFTPA2, SFTPB, SFTPC, SFTPD, SIGMAR1, SLC26A2, SLC38A6, SLC6A15, SMARCD2, SMC1A, SNRPF, SPA17, SPAG5, SPAG6, SPON1, SPR, SRM, SRSF1, ST6GAL1, TACC3, TAF9B, TARP, TDP1,
TGFBR3, TMEM97, TOP2A, TPX2, TRHDE, TRIM14, TRIP13, TROAP, TSEN2, TSPYL5, TTK, TYRP1, UBE2C, UBE2S, UCHL1, UCP2, UQCR10, VCP, VRK1, WT1, ZWILCH
